Organism: Homo sapiens
Source: Harmonizome dataset Carcinogenome Chemical Perturbation Carcinogenicity Signatures
Set type: small molecule perturbation
Association: gene-small molecule perturbation associations by differential expression of gene following small molecule perturbation
Measurement: gene expression by L1000 assay

Increased expression (29):
PEX11A RPP38 PPARG IKBKE MNAT1 NFKBIE MEST DYNLT3 SLC38A6 HEBP1 TLR4 GPATCH8 RXYLT1 SSBP2 CCNF SRC GIN1 ADAT1 BLM GSTZ1 GFOD1 SCARA3 CRELD2 COQ4 BAMBI
CEP57 EGLN3 NHEJ1 PLA2G4A

Decreased expression (18):
ADI1 GNAS STUB1 ST6GALNAC2 GDF15 LDHD TCFL5 YME1L1 AZGP1 GAMT MARCO CNPY3-GNMT PLA2G1B LSM5 TAF11 IL13RA2 RFC2 IFI6

Gene list: CRCGN011_HEPG2_24H:M08
carbon-tetrachloride 19.7 um perturbation at 24 h in HEPG2 (Carcinogenome)
